Gene list: CA-73-TP18_1uM
Species: Homo sapiens
Database: Harmonizome dataset NIBR DRUG-seq U2OS MoA Box Gene Expression Profiles
Description: Dose=1uM, 3,4-dihydro-6,7-dihydroxy-3-(3,4-dimethoxyphenyl)-2H-1-benzopyran, Lipoxygenase Inhibitors;Antiinflammatory Drugs targeting ALOX12, ALOX5, ALOX15 (Novartis, 353996)
Link: https://pubchem.ncbi.nlm.nih.gov/compound/353996
Set type: drug perturbation
Association: gene-drug perturbation associations by differential expression of gene following drug perturbation
Measurement: gene expression by RNA-seq

Increased expression (3):
- PPDPF (pancreatic progenitor cell differentiation and proliferation factor)
- RPL31 (ribosomal protein L31)
- RPLP1 (ribosomal protein lateral stalk subunit P1)

Decreased expression (3):
- RHBDD2 (rhomboid domain containing 2)
- SPTLC2 (serine palmitoyltransferase long chain base subunit 2)
- DHRS2 (dehydrogenase/reductase 2)
